# TAC1

Organism: Homo sapiens
Source: CM4AI KOLF21J CRISPRi Gene Perturbation Atlas, Harmonizome

Up-regulated genes (218):
CCN3, PDK4, DMRT3, TTF2, ACKR1, TRIP13, ITK, NCCRP1, SERPINE1, NUFIP2, DNAAF1, DYRK3, TEX12, RBMXL2, GOLGA8M, CXCL1, NXT2, PENK, OR2D2, ASCL2, TRIM73, ENC1, BHMT2, TRIM58, MON1A,
IL11RA, CXCL16, DHRS1, CCNB3, MUC6, HTR3E, WDTC1, C5orf47, SUPT20HL1, RAG2, DPRX, SLURP2, NTPCR, ABCA1, HHIPL2, GDPD4, ADAM2, PDZD9, SLC41A3, FGF18, VARS2, NDP, TP63, SYCP1, MDGA2,
CCDC38, SPATA31G1, MYBPHL, ELOC, DMP1, LHX9, CRYBA1, PARP15, MUSTN1, CCM2, GHRH, CALCA, TEX48, CLEC12A, NHLRC4, CKM, IGFBP1, SLFN11, ADGRA1, NT5DC4, CELA3B, CHRNG, ZFP36, FGF17, PTK6,
SPEN, NR1H4, IGFL2, XPNPEP2, CTXND1, HBQ1, OR5AU1, ARHGAP28, SYCP2, TNFRSF1B, ISLR2, MKLN1, VWA5B1, ACTN2, PNMA6F, LEMD1, PTGER1, OR10AG1, SKA3, CFAP119, ASGR2, LACTBL1, TM9SF3, MARCHF8, BHLHA9,
EOMES, SSTR5, RAB36, ARF3, NLRP9, TREX2, AZGP1, SLC26A9, TSKS, PRELID3A, LPA, PPIL6, TUNAR, RNF207, TMEM235, NRIP1, CMA1, SLC26A1, SERPINB8, GATA2, RAD51D, EIF2S2, CSAG1, TCN1, LYG2,
OR5A1, SURF1, NTRK2, ASTL, ANKS4B, MS4A6E, ST8SIA4, NR2F2, SLC44A3, GJA3, BEST3, ZNF28, EMCN, ZNF831, ECM1, MAFA, SIGLEC9, EEF2, ERAP2, RTL5, RFX6, IHO1, POM121L2, TMSB15B, NDUFS5,
ARHGDIG, H1-6, GCSAML, FCGR2B, ASB11, PLEK, ZC3H12D, SH2D4A, CATIP, FXYD2, NPIPB7, VSTM2B, CHRDL2, TMEM40, C16orf96, A1CF, GSTK1, TMEM150A, PATE2, PADI6, KCNH3, R3HDML, DLX1, GOLGA6L4, NOTCH2NLA,
KCNC2, CPLX4, LRP5, H2AC21, PADI4, STARD10, RANGAP1, EFHD1, SMPX, LYPD5, MEDAG, LIN37, SLC25A17, CLIC2, WNK4, TEX101, DUOXA1, DOP1A, DYDC1, WDHD1, PRR36, ALDH7A1, CHSY3, MNT, OR13A1,
YWHAZ, HNF1B, NXNL1, COX7A1, KLRK1, PPP1R14D, PRKAG3, ANGPTL8, EXOSC6, A3GALT2, TAF2, PSORS1C1, CCR7, HSPA1L, DYNAP, OR2B6, TM4SF20, EDN2
